Organism: Homo sapiens
Source: Enrichr library LINCS L1000 Chem Pert
Set type: genes differentially expressed after treatment with a drug or compound
Resource: https://clue.io/

Up-regulated or higher (120):
- ACSL5 (acyl-CoA synthetase long chain family member 5)
- ADAM18 (ADAM metallopeptidase domain 18)
- ADAMTS2 (ADAM metallopeptidase with thrombospondin type 1 motif 2)
- AFM (afamin)
- AKAP13 (A-kinase anchoring protein 13)
- AKR1C1 (aldo-keto reductase family 1 member C1)
- ALDH3B1 (aldehyde dehydrogenase 3 family member B1)
- ALOX5AP (arachidonate 5-lipoxygenase activating protein)
- ANK2 (ankyrin 2)
- ANKLE2 (ankyrin repeat and LEM domain containing 2)
- ANKRD12 (ankyrin repeat domain 12)
- ANO1 (anoctamin 1)
- AP2S1 (adaptor related protein complex 2 subunit sigma 1)
- APOOL (apolipoprotein O like)
- AQP4 (aquaporin 4)
- ARHGAP28 (Rho GTPase activating protein 28)
- ARHGAP35 (Rho GTPase activating protein 35)
- ARL2BP (ARF like GTPase 2 binding protein)
- ARL6IP1 (ARL6 interacting reticulophagy regulator 1)
- ARPC4 (actin related protein 2/3 complex subunit 4)
- ASMT (acetylserotonin O-methyltransferase)
- ATAD2 (ATPase family AAA domain containing 2)
- ATF1 (activating transcription factor 1)
- ATG9A (autophagy related 9A)
- ATP6V0E1 (ATPase H+ transporting V0 subunit e1)
- ATP6V1E1 (ATPase H+ transporting V1 subunit E1)
- AURKA (aurora kinase A)
- B4GALT4 (beta-1,4-galactosyltransferase 4)
- B9D2 (B9 domain containing 2)
- BABAM2 (BRISC and BRCA1 A complex member 2)
- BCAN (brevican)
- BCL2L13 (BCL2 like 13)
- BFSP2 (beaded filament structural protein 2)
- BID (BH3 interacting domain death agonist)
- BMP15 (bone morphogenetic protein 15)
- BOP1 (BOP1 ribosomal biogenesis factor)
- BUB1 (BUB1 mitotic checkpoint serine/threonine kinase)
- CACNB1 (calcium voltage-gated channel auxiliary subunit beta 1)
- CAND1 (cullin associated and neddylation dissociated 1)
- CANT1 (calcium activated nucleotidase 1)
- CASKIN2 (CASK interacting protein 2)
- CCL18 (C-C motif chemokine ligand 18)
- CCR2 (C-C motif chemokine receptor 2)
- CD40 (CD40 molecule)
- CD81 (CD81 molecule)
- CDK10 (cyclin dependent kinase 10)
- CDKN1C (cyclin dependent kinase inhibitor 1C)
- CENPM (centromere protein M)
- CENPN (centromere protein N)
- CEP57 (centrosomal protein 57)
- CEP97 (centrosomal protein 97)
- CHRNA3 (cholinergic receptor nicotinic alpha 3 subunit)
- CHRNB1 (cholinergic receptor nicotinic beta 1 subunit)
- CLDN7 (claudin 7)
- CLN3 (CLN3 lysosomal/endosomal transmembrane protein, battenin)
- CNOT2 (CCR4-NOT transcription complex subunit 2)
- COPS7A (COP9 signalosome subunit 7A)
- CPS1 (carbamoyl-phosphate synthase 1)
- CPS1-IT1 (CPS1 intronic transcript 1)
- CRB1 (crumbs cell polarity complex component 1)
- CREB3L1 (cAMP responsive element binding protein 3 like 1)
- CREM (cAMP responsive element modulator)
- CTDP1 (CTD phosphatase 1)
- CTDSP1 (CTD small phosphatase 1)
- CYB5R4 (cytochrome b5 reductase 4)
- DIPK2B (divergent protein kinase domain 2B)
- DLEC1 (DLEC1 cilia and flagella associated protein)
- DOK4 (docking protein 4)
- DR1 (down-regulator of transcription 1)
- DUSP10 (dual specificity phosphatase 10)
- DVL2 (dishevelled segment polarity protein 2)
- DYNLL1 (dynein light chain LC8-type 1)
- DYRK1B (dual specificity tyrosine phosphorylation regulated kinase 1B)
- ECEL1 (endothelin converting enzyme like 1)
- ELAVL4 (ELAV like RNA binding protein 4)
- EML4 (EMAP like 4)
- FAIM (Fas apoptotic inhibitory molecule)
- FAM215A (family with sequence similarity 215 member A)
- FBXW10B (F-box and WD repeat domain containing 10B)
- FTH1P5 (ferritin heavy chain 1 pseudogene 5)
- GAP43 (growth associated protein 43)
- GET1 (guided entry of tail-anchored proteins factor 1)
- GH1 (growth hormone 1)
- GLUL (glutamate-ammonia ligase)
- GNAT1 (G protein subunit alpha transducin 1)
- GNL3L (G protein nucleolar 3 like)
- GP9 (glycoprotein IX platelet)
- HNRNPH3 (heterogeneous nuclear ribonucleoprotein H3)
- ICAM3 (intercellular adhesion molecule 3)
- IGFBP1 (insulin like growth factor binding protein 1)
- IGFBP2 (insulin like growth factor binding protein 2)
- IGLV6-57 (immunoglobulin lambda variable 6-57)
- INHBE (inhibin subunit beta E)
- ITPK1 (inositol-tetrakisphosphate 1-kinase)
- KLK13 (kallikrein related peptidase 13)
- KLRC3 (killer cell lectin like receptor C3)
- KRT5 (keratin 5)
- KXD1 (KxDL motif containing 1)
- LMX1B (LIM homeobox transcription factor 1 beta)
- MFSD1 (major facilitator superfamily domain containing 1)
- MRPL20 (mitochondrial ribosomal protein L20)
- NEDD4L (NEDD4 like E3 ubiquitin protein ligase)
- NR1H2 (nuclear receptor subfamily 1 group H member 2)
- NRG1 (neuregulin 1)
- NTRK2 (neurotrophic receptor tyrosine kinase 2)
- OR2W1 (olfactory receptor family 2 subfamily W member 1)
- PELO (pelota mRNA surveillance and ribosome rescue factor)
- PMS2P3 (PMS1 homolog 2, mismatch repair system component pseudogene 3)
- PNLIPRP2 (pancreatic lipase related protein 2 (gene/pseudogene))
- RARB (retinoic acid receptor beta)
- SH3BP5 (SH3 domain binding protein 5)
- SZRD1 (SUZ RNA binding domain containing 1)
- TMEM258 (transmembrane protein 258)
- TNFRSF25 (TNF receptor superfamily member 25)
- TNFRSF4 (TNF receptor superfamily member 4)
- TOR1AIP1 (torsin 1A interacting protein 1)
- TOX4 (TOX high mobility group box family member 4)
- TRIM38 (tripartite motif containing 38)
- UTP25 (UTP25 small subunit processome component)
- WIPF2 (WAS/WASL interacting protein family member 2)

Down-regulated or lower (119):
AASS ABCC5 ABCF2 ACBD3 AICDA AMFR AOAH AOX1 AP1S1 APOC1 APOF ARHGAP33 ARIH1 ASPH ATP8B4 AUP1 BAD BEX4 BMP10 C1orf35 C2CD2L CADM1 CAMK2B CAPRIN1 CASP1
CDK9 CHRNA6 CINP CLDN15 CLU CNIH1 CNOT4 CNOT6 COMMD8 COX7A2 CPN2 CRCT1 CREB1 CYP51A1 DKFZP434A062 DNMT1 DPYD EAF2 EFNB2 EHD4 EIF1AX ENTREP3 EVL FBXL6 FERMT2
FGA FUBP1 GATA3 GJB3 GRIK1 GRIN1 HBB HEG1 HNF4A HNRNPL HSPB7 HTR2C HTR3A IDH3G IL16 IL1R2 IL6ST ITCH ITGB4 KAT8 KCNAB1 KCNN4 KIAA0509 KLHL26 LDAH
LDLRAP1 LMNB2 LMO4 LONP2 LSM14A MAB21L1 MCM3AP NASP NCK1 NEUROG3 NPFFR1 NQO1 NR3C1 NR3C2 ODAD2 OSBPL7 PARD3 PARP1 PDX1 PID1 PLSCR2 PPP2R5D PRPF18 PRX PTGES
PTPRO PWP1 RNF19A RPL37 SFRP1 SIGLEC8 SLC19A4P STAMBP TCL6 TIMP3 TLE1 TLL2 TNFAIP8 UBR7 UTP25 VDAC1 WASHC3 YIF1B ZNF79

Set: CPC012 NEU 24H-BRD-K25731886-10.0
